CB-83-LF14_10uM
Homo sapiens, Harmonizome dataset NIBR DRUG-seq U2OS MoA Box Gene Expression Profiles

Dose=10uM, (2S)-1-[2-(3-propan-2-yloxypropylamino)acetyl]pyrrolidine-2-carbonitrile, DP-IV) Inhibitors;DPP-IV;Dipeptidyl Peptidase IV (CD26 targeting DPP4 (Novartis, 15480182)

Link: https://pubchem.ncbi.nlm.nih.gov/compound/15480182
Set type: drug perturbation
Association: gene-drug perturbation associations by differential expression of gene following drug perturbation
Measurement: gene expression by RNA-seq

Increased expression (1):
NSMCE1

Decreased expression (15):
FDFT1, ZSCAN29, ERG28, RNF4, SEPTIN8, SCD, NSDHL, SH3D19, LMBR1, HMGCS1, PLAT, POLR3E, MICA, WDR26, IFT46
